# CPC014 HT29 6H-k784-3188-10.0

Organism: Homo sapiens
Source: Enrichr library LINCS L1000 Chem Pert
Set type: genes differentially expressed after treatment with a drug or compound
Resource: https://clue.io/

Up-regulated or higher (96):
HLTF, ALDOB, DDX18, ANKRD12, SMC1A, IGHM, DKK3, PKLR, CDHR1, ARHGEF3, ARIH1, DDX28, CD81, CLN3, EP300, C1orf35, ALG12, HOMER2, CDC45, AASS, HNF4G, COL1A1, TMEM258, BSPRY, ERLIN1,
HSPG2, SORBS3, SH3BP5, BNC2, DICER1, CLU, ALDH18A1, HSPH1, ZNF586, CALM3, DTL, APBA1, CACNG4, GPR22, DCLK1, SLC14A2, CAPZA2, HSP90B1, ARID5B, ATP11A, POLD4, AZGP1P1, NOTCH1, HLF, HEBP1,
AGO2, SYK, SYNGR3, PHGDH, ERGIC3, ZZZ3, JPT2, CCR9, LYRM1, C11ORF48, EPOR, RFPL2, ADH5, RNF34, MELK, UBAP2L, PTPN22, CCL25, HIGD2A, ARHGAP28, CEP68, RBMX, CD93, MIA2, KLHL21,
ZZEF1, GTF2H2B, ESR1, CACNG5, CLEC16A, PMM2, OR10H2, AKIRIN2-AS1, NREP, FOXC2, LAP3, ANKRA2, HEMK1, ENSA, PTK2B, HDC, APOE, AP1M2, BAP1, DPM2, AGRN

Down-regulated or lower (39):
- AMPD2 (adenosine monophosphate deaminase 2)
- AOX1 (aldehyde oxidase 1)
- ATXN7L1 (ataxin 7 like 1)
- AURKA (aurora kinase A)
- CA4 (carbonic anhydrase 4)
- CCHCR1 (coiled-coil alpha-helical rod protein 1)
- CD164 (CD164 molecule)
- COPB2 (coat protein complex I subunit beta 2)
- CRYZ (crystallin zeta)
- CTTN (cortactin)
- DAXX (death domain associated protein)
- DHRS2 (dehydrogenase/reductase 2)
- DTX2 (deltex E3 ubiquitin ligase 2)
- EPRS1 (glutamyl-prolyl-tRNA synthetase 1)
- EYA2 (EYA transcriptional coactivator and phosphatase 2)
- FMO2 (flavin containing dimethylaniline monoxygenase 2)
- HBB (hemoglobin subunit beta)
- HDAC6 (histone deacetylase 6)
- HPCAL4 (hippocalcin like 4)
- HROB (homologous recombination factor with OB-fold)
- ITGA8 (integrin subunit alpha 8)
- LAMB4 (laminin subunit beta 4)
- LPGAT1 (lysophosphatidylglycerol acyltransferase 1)
- MAPKAPK2 (MAPK activated protein kinase 2)
- MTCL1 (microtubule crosslinking factor 1)
- NRP1 (neuropilin 1)
- OPRM1 (opioid receptor mu 1)
- PLCB3 (phospholipase C beta 3)
- RECK (reversion inducing cysteine rich protein with kazal motifs)
- RREB1 (ras responsive element binding protein 1)
- TMCO1 (transmembrane and coiled-coil domains 1)
- TMT1A (thiol methyltransferase 1A)
- YRDC (yrdC N6-threonylcarbamoyltransferase domain containing)
- ZNF821 (zinc finger protein 821)
- ZNF862 (zinc finger protein 862)
- ZSCAN18 (zinc finger and SCAN domain containing 18)
- ZSCAN2 (zinc finger and SCAN domain containing 2)
- ZSCAN5A (zinc finger and SCAN domain containing 5A)
- ZWILCH (zwilch kinetochore protein)
